Organism: Mus musculus
Source: LncRNA2Target, expression changes after lncRNA knockdown or overexpression

Genes that go up (6):
- A930032L01Rik (RIKEN cDNA A930032L01 gene)
- Gm13414 (predicted gene 13414)
- Lrig3 (leucine-rich repeats and immunoglobulin-like domains 3)
- Slc24a4 (solute carrier family 24 (sodium/potassium/calcium exchanger), member 4)
- Smim11 (small integral membrane protein 11)
- Tmem17 (transmembrane protein 17)

Genes that go down (4):
BC049352 Gm15503 Or52b3 Iqgap2

Experiment: lncRNA104449 experiment 264
